Gene set: CPC017 A549 6H-fit-10.0
Species: Homo sapiens
Database: Enrichr library LINCS L1000 Chem Pert
Set type: genes differentially expressed after treatment with a drug or compound
Resource: https://clue.io/

Up-regulated or higher (99):
CUL4B, ZSCAN12, DNAJC6, TM9SF1, CDK10, MARS1, TAOK1, NBR1, IL16, TRAPPC6A, REEP4, DCAF11, IDH3B, ITGB5, CFAP45, IL22RA1, CLEC1B, DLGAP4, MAP2K2, DISC1, RARB, KNG1, ZNF93, PRPF18, KDELR2,
ABL1, CEP104, TANC2, GCLC, CA12, ANAPC5, ZNF787, PGAM1, ZSCAN16, ABCA4, ZZZ3, CBFA2T2, RPA1, PSG3, ALDOA, APOE, IGHM, DLEC1, ZPBP, HUS1, ZNHIT2, MEIS3P1, TJAP1, ZNRF4, PPP6R1,
PWP1, PPP1R14B, ZZEF1, DTNA, GNB5, KIAA0509, IDUA, ZNHIT1, PDK3, ITGA10, BATF, ZNHIT3, KIF18B, BCL7A, EP400, ZNF839, ZNF79, CLTA, SEC22B, CFAP68, CHRDL1, HAVCR1, BCAR3, NR4A2, ZNHIT6,
ZNF84, NPEPL1, NAXD, POLR1HASP, NOTCH1, RREB1, ATP2A3, ARHGAP28, DSG2, CDC14A, PPP2R5E, ZNF783, KDM4A, DBP, IFT74, PTGDR, ZP2, ZRSR2, ECEL1, NCR3, ICAM2, ZYX, LSM14A, CLPX

Down-regulated or lower (35):
- DKK3 (dickkopf Wnt signaling pathway inhibitor 3)
- ABCC3 (ATP binding cassette subfamily C member 3)
- GPATCH8 (G-patch domain containing 8)
- EIF4B (eukaryotic translation initiation factor 4B)
- ARTN (artemin)
- CORIN (corin, serine peptidase)
- ALDH6A1 (aldehyde dehydrogenase 6 family member A1)
- BAHD1 (bromo adjacent homology domain containing 1)
- FPR3 (formyl peptide receptor 3)
- DNTTIP2 (deoxynucleotidyltransferase terminal interacting protein 2)
- HLTF (helicase like transcription factor)
- ADGRF5 (adhesion G protein-coupled receptor F5)
- SLC25A16 (solute carrier family 25 member 16)
- EVA1B (eva-1 homolog B)
- CIB2 (calcium and integrin binding family member 2)
- ARID5B (AT-rich interaction domain 5B)
- COG7 (component of oligomeric golgi complex 7)
- STX1A (syntaxin 1A)
- GFI1B (growth factor independent 1B transcriptional repressor)
- DNAJC4 (DnaJ heat shock protein family (Hsp40) member C4)
- LYRM1 (LYR motif containing 1)
- APOA1 (apolipoprotein A1)
- ASGR2 (asialoglycoprotein receptor 2)
- XBP1 (X-box binding protein 1)
- CAPRIN2 (caprin family member 2)
- ADAM3A (ADAM metallopeptidase domain 3A (pseudogene))
- CUEDC1 (CUE domain containing 1)
- GYG2 (glycogenin 2)
- ERG (ETS transcription factor ERG)
- HLF (HLF transcription factor, PAR bZIP family member)
- AAK1 (AP2 associated kinase 1)
- HS6ST1 (heparan sulfate 6-O-sulfotransferase 1)
- RSRP1 (arginine and serine rich protein 1)
- CALM1 (calmodulin 1)
- H3C11 (H3 clustered histone 11)
